DD-16-GL76_0.1uM
Homo sapiens, Harmonizome dataset NIBR DRUG-seq U2OS MoA Box Gene Expression Profiles

Dose=0.1uM, Memantine, NMDA Antagonists targeting GRIN2A, GRIN2B (Novartis, 4054)

Link: https://pubchem.ncbi.nlm.nih.gov/compound/4054
Set type: drug perturbation
Association: gene-drug perturbation associations by differential expression of gene following drug perturbation
Measurement: gene expression by RNA-seq

Increased expression (2):
- LOC112694756 (uncharaterized LOC112694756)
- TUBA3C (tubulin alpha 3c)

Decreased expression (3):
- SDHAF3 (succinate dehydrogenase complex assembly factor 3)
- RXYLT1 (ribitol xylosyltransferase 1)
- RPL11 (ribosomal protein L11)
